Gene set: CPC006 HCC515 24H-l-sulforophane-10.0
Species: Homo sapiens
Database: Enrichr library LINCS L1000 Chem Pert
Set type: genes differentially expressed after treatment with a drug or compound
Resource: https://clue.io/

Up-regulated or higher (23):
AASS, ALDOB, ANKRD12, CANT1, CD40, CD81, CDHR1, CLN3, CYP4F11, EP300, ERAP1, ERGIC3, ERLIN1, INVS, MAP4K5, PMAIP1, PMM2, PROS1, PTK2B, RNF34, SH3BP5, SYNGR3, TMEM258

Down-regulated or lower (15):
ANAPC5 ANGEL2 APRT CA14 CALHM2 CDKN2D CPSF7 DPT GPR161 HNRNPL PUF60 RETREG2 SPAG7 TRAPPC6A USP22
